Organism: Homo sapiens
Source: Harmonizome dataset Tahoe Therapeutics Tahoe 100M Perturbation Atlas
Set type: drug perturbation
Association: gene-drug perturbation associations by differential expression of gene following drug perturbation
Measurement: gene expression by RNA-seq

Increased expression (54):
- PDE4D (phosphodiesterase 4D)
- ASPH (aspartate beta-hydroxylase)
- MT2A (metallothionein 2A)
- FAT1 (FAT atypical cadherin 1)
- PITPNC1 (phosphatidylinositol transfer protein cytoplasmic 1)
- COL6A3 (collagen type VI alpha 3 chain)
- PDE10A (phosphodiesterase 10A)
- SLC12A2 (solute carrier family 12 member 2)
- ITGA2 (integrin subunit alpha 2)
- IGFBP3 (insulin like growth factor binding protein 3)
- SIPA1L3 (signal induced proliferation associated 1 like 3)
- ANKRD11 (ankyrin repeat domain 11)
- PLOD2 (procollagen-lysine,2-oxoglutarate 5-dioxygenase 2)
- PLCB1 (phospholipase C beta 1)
- PSD3 (pleckstrin and Sec7 domain containing 3)
- FN1 (fibronectin 1)
- VMP1 (vacuole membrane protein 1)
- SLC2A13 (solute carrier family 2 member 13)
- TMTC2 (transmembrane O-mannosyltransferase targeting cadherins 2)
- PDLIM5 (PDZ and LIM domain 5)
- MAML3 (mastermind like transcriptional coactivator 3)
- COL6A2 (collagen type VI alpha 2 chain)
- ANKRD17 (ankyrin repeat domain 17)
- ZBTB20 (zinc finger and BTB domain containing 20)
- DYRK1A (dual specificity tyrosine phosphorylation regulated kinase 1A)
- AGAP1 (ArfGAP with GTPase domain, ankyrin repeat and PH domain 1)
- MATR3 (matrin 3)
- IMMP2L (inner mitochondrial membrane peptidase subunit 2)
- MAGI2 (membrane associated guanylate kinase, WW and PDZ domain containing 2)
- EGFR (epidermal growth factor receptor)
- MYO1E (myosin IE)
- ERRFI1 (ERBB receptor feedback inhibitor 1)
- ITGB1 (integrin subunit beta 1)
- FNIP1 (folliculin interacting protein 1)
- PTMA (prothymosin alpha)
- PTBP3 (polypyrimidine tract binding protein 3)
- GBE1 (1,4-alpha-glucan branching enzyme 1)
- FBXO11 (F-box protein 11)
- SMYD3 (SET and MYND domain containing 3)
- TANC2 (tetratricopeptide repeat, ankyrin repeat and coiled-coil containing 2)
- CD55 (CD55 molecule (Cromer blood group))
- ANKRD12 (ankyrin repeat domain 12)
- NBEAL1 (neurobeachin like 1)
- KYNU (kynureninase)
- CSNK1A1 (casein kinase 1 alpha 1)
- NAV1 (neuron navigator 1)
- EFNA5 (ephrin A5)
- PRKN (parkin RBR E3 ubiquitin protein ligase)
- AKAP12 (A-kinase anchoring protein 12)
- TMSB10 (thymosin beta 10)
- PRELID2 (PRELI domain containing 2)
- DIAPH2 (diaphanous related formin 2)
- SEMA3A (semaphorin 3A)
- MYOF (myoferlin)

Decreased expression (69):
- HSPA5 (heat shock protein family A (Hsp70) member 5)
- VIM (vimentin)
- ZNF292 (zinc finger protein 292)
- ERO1A (endoplasmic reticulum oxidoreductase 1 alpha)
- CCNI (cyclin I)
- NAP1L1 (nucleosome assembly protein 1 like 1)
- PKM (pyruvate kinase M1/2)
- GOLGA4 (golgin A4)
- CADM2 (cell adhesion molecule 2)
- HSP90B1 (heat shock protein 90 beta family member 1)
- RPL11 (ribosomal protein L11)
- MAP1B (microtubule associated protein 1B)
- JMJD1C (jumonji domain containing 1C)
- AHNAK (AHNAK nucleoprotein)
- SYT1 (synaptotagmin 1)
- EXT1 (exostosin glycosyltransferase 1)
- B2M (beta-2-microglobulin)
- HSP90AB1 (heat shock protein 90 alpha family class B member 1)
- STC1 (stanniocalcin 1)
- INTS6 (integrator complex subunit 6)
- DSCAM (DS cell adhesion molecule)
- RPS8 (ribosomal protein S8)
- NKD1 (NKD inhibitor of Wnt signaling pathway 1)
- MAML2 (mastermind like transcriptional coactivator 2)
- RABGEF1 (RAB guanine nucleotide exchange factor 1)
- PRKCA (protein kinase C alpha)
- PRRC2C (proline rich coiled-coil 2C)
- LRRFIP1 (LRR binding FLII interacting protein 1)
- NF1 (neurofibromin 1)
- CXCL8 (C-X-C motif chemokine ligand 8)
- GAPDH (glyceraldehyde-3-phosphate dehydrogenase)
- MBD5 (methyl-CpG binding domain protein 5)
- NHS (NHS actin remodeling regulator)
- PGK1 (phosphoglycerate kinase 1)
- TPT1 (tumor protein, translationally-controlled 1)
- IGF2 (insulin like growth factor 2)
- PABPC1 (poly(A) binding protein cytoplasmic 1)
- ZNF608 (zinc finger protein 608)
- MACF1 (microtubule actin crosslinking factor 1)
- HDLBP (high density lipoprotein binding protein)
- BRIP1 (BRCA1 interacting DNA helicase 1)
- MYCBP2 (MYC binding protein 2)
- CD44 (CD44 molecule (IN blood group))
- PTK2 (protein tyrosine kinase 2)
- CDH13 (cadherin 13)
- RNF24 (ring finger protein 24)
- TXNRD1 (thioredoxin reductase 1)
- MDM2 (MDM2 proto-oncogene)
- SPTBN1 (spectrin beta, non-erythrocytic 1)
- PEG10 (paternally expressed 10)
- ASH1L (ASH1 like histone lysine methyltransferase)
- OSMR (oncostatin M receptor)
- NPM1 (nucleophosmin 1)
- HMGA2 (high mobility group AT-hook 2)
- DCBLD2 (discoidin, CUB and LCCL domain containing 2)
- P4HA1 (prolyl 4-hydroxylase subunit alpha 1)
- UBE2D3 (ubiquitin conjugating enzyme E2 D3)
- RAD51B (RAD51 paralog B)
- ATP2C1 (ATPase secretory pathway Ca2+ transporting 1)
- HSP90AA1 (heat shock protein 90 alpha family class A member 1)
- LDHA (lactate dehydrogenase A)
- CD36 (CD36 molecule (CD36 blood group))
- NDRG1 (N-myc downstream regulated 1)
- RPS6 (ribosomal protein S6)
- LOC112694756 (uncharaterized LOC112694756)
- MAP4 (microtubule associated protein 4)
- FNDC3B (fibronectin type III domain containing 3B)
- TRIO (trio Rho guanine nucleotide exchange factor)
- ROBO2 (roundabout guidance receptor 2)

Set: Pyridoxine (hydrochloride)_NCI-H596
Pyridoxine (hydrochloride) perturbation in NCI-H596 cell line (Tahoe Therapeutics)
